Organism: Homo sapiens
Source: Enrichr library Kinase Perturbations from GEO
Set type: genes differentially expressed after knockdown, knockout, mutation or overexpression of the named gene
Resource: http://www.ncbi.nlm.nih.gov/geo/

Up-regulated or higher (300):
A2M-AS1, AACS, ABCA8, ABCA9, ABHD3, ADAM12, ADAMTS9-AS2, ADARB1, ADGRG4, AFG3L2, AHCYL2, ALS2, ANO10, APEX1, ARID3B, ARL8B, ARL9, ARMCX5, ATP13A5, BCORP1, BLZF1, BZW1, C7orf57, CAPN7, CASK,
CBY3, CCDC181, CD72, CDC16, CDS1, CDS2, CELSR3, CHCHD7, CHSY3, CIAO1, CNIH4, CNN3, CNOT4, COL1A1, COPB2, CPEB2-DT, CPM, CUTC, CXCR2, DAZAP2, DDX41, DDX47, DENND10, DEUP1, DNAJB11,
DOCK8-AS1, DROSHA, EBF1, ECHDC2, EIF4G2, ENAH, ENOX1, ENOX2, EPX, ERH, EXT2, FASTKD2, FBXL21P, FBXW2, FGFR1, FIP1L1, FMR1NB, FPR3, FSAF1, GALNT15, GAPVD1, GCK, GFM1, GIP, GNL3,
GPM6B, GPRASP3, GRSF1, H2BC1, HARS1, HDDC2, HERC2, HHIP, HSD17B12, IBTK, IFI16, IGF2BP3, IGHMBP2, IL23R, INO80, INTS14, IQGAP3, ITPR2, KANK1, KCMF1, KCNH5, KCNK1, KCNV2, KIAA1191, KIF13A,
KIF1C, KIF21A, KLHDC2, KLRC4, KRT12, KRTAP9-9, LACTB, LGALS8, LINC00102, LINC00161, LINC00968, LINC01551, LIPG, LOC100506489, LOC100506606, LOC100630918, LOC101927159, LOC101927709, LOC101927797, LOC101928222, LOC101928495, LOC101928973, LOC101929144, LOC284561, LOC400590,
LOC441454, LOC643711, LOC646241, LRRC57, LRRFIP2, LYVE1, MAGI2-IT1, MAP2K5, MAP3K12, MARCHF1, MARK1, MARK3, MCF2, METTL1, MIR570HG, MRPL13, MRPL3, MRPL32, MRPS11, MSL2, MT1M, MTFR1, MTHFD2L, MTMR6, MTR,
MUSK, MYOC, NAALADL2-AS3, NBDY, NCBP3, NDUFB8, NEK3, NETO1, NOL4L, NOP16, NPR2, NPW, NSMAF, NSUN7, NUP85, NUTM2B-AS1, OBSL1, ODAPH, OIP5-AS1, OIT3, OMD, OTULIN, PARS2, PARVA, PCDHB8,
PCSK5, PDCD2, PDCD5, PDE8A, PGGT1B, PGM2, PHKA2, PIK3R4, PLA2R1, POLR1HASP, POTED, PPARA, PPIA, PRDM4, PREP, PSMB1, PSMD14, PSME4, PSMF1, PTPRA, QRSL1, QSOX2, RAB1A, RAB30-DT, RAG1,
RBM33, RBSN, RDH14, RHBDD1, RHOT1, RILPL1, RNF114, RNF141, RNF2, RPL6, RPS18, RPS20, RPS26, RRAGD, RSPH4A, RUNDC1, SAMD12, SDHAP1, SEC23B, SEC31A, SEMG2, SENP5, SEPHS1, SERPINE2, SFPQ,
SHMT1, SLC10A7, SLC14A1, SLC25A21-AS1, SLC25A22, SLC25A3, SLC25A46, SLC25A51, SLC35B2, SLC35G1, SLC39A9, SLC3A1, SLCO1B1, SNTG2, SNX31, SON, SPAG6, SPATA31F1, SPG11, SPZ1, SRP72, SSH2, ST6GALNAC3, STK38, STS,
SUPT20H, TADA2B, TAF1B, TAF2, TARS3, THUMPD2, TIMM10B, TIMM17A, TM9SF1, TMEM145, TMEM33, TMT1B, TNIP2, TNIP3, TNS1, TOMM70, TOX3, TRAF1, TSC22D1-AS1, TUBGCP4, TXNDC15, TYSND1, UBE4A, UBR3, UGT2B4,
URI1, UST, VAPA, VCP, VIRMA, VSIG10, VWDE, WAS, WDR20, WDR82, WFDC10A, XPO4, ZCCHC17, ZFP62, ZHX3, ZNF101, ZNF212, ZNF426, ZNF682, ZNF747, ZNF805, ZNF829, ZNF839, ZNF880, ZSCAN25

Down-regulated or lower (300):
ABCC6, ADAM20, AGTR2, AHDC1, AIF1, AKAP14, AKAP8L, AMBN, AMZ1, ANKRD44, ANKUB1, AP2M1, APCDD1L-DT, ARAP2, ARHGEF7-AS2, ARID4B, ARSL, ART5, ASMTL-AS1, ATAD3A, ATCAY, ATE1, ATP10A, ATP11A-AS1, ATP1A2,
AVPR1B, B4GALNT3, BAIAP3, BEST3, BIN1, BNC2, BUB1, C1orf115, CADPS, CASC2, CCAR1, CCDC152, CCDC169, CCDC197, CDC14A, CDC14B, CENPF, CFAP73, CFAP91, CFAP99, CIMAP3, CLCA2, CLCN4, CLRN1, CNGB3,
CPED1, CRMA, CSF1R, CSN1S2AP, CTH, CXCR1, CYP2C9, CYP3A4, CYP3A7, DDX3Y, DEFA5, DGCR7, DHRS9, DNAJB13, DPPA5P4, DRAXIN, DRD2, EFNA2, EGFLAM-AS2, EIF4A1, ELFN2, ELOCP28, EMP1, ENAM, EOLA2,
EPB41L4A-AS2, EPS8L2, ETNPPL, FAM13A, FAM170B-AS1, FAM20A, FANCC, FAXC, FGD2, FHAD1, FLJ25758, FNDC9, FOLH1, FOXP2, GALE, GBP6, GFI1B, GGA1, GLRB, GPLD1, GREM2, H3C7, HOXB6, HOXC8, HRH1,
HTR1B, IL17F, INPPL1, IRAG2, ITGB3, KALRN, KCNE1, KCNE2, KCNIP1, KCNK17, KCNT2, KLHL27, KLHL34, KMT2A, KMT2C, KRAS, KRT33B, KRT34, KRT38, KRTAP1-5, KRTAP2-1, LARGE-AS1, LHFPL5, LINC00320, LINC00470,
LINC00491, LINC00523, LINC00558, LINC00567, LINC00593, LINC01091, LINC01561, LMOD3, LOC100128185, LOC100288490, LOC100289090, LOC100506071, LOC100506563, LOC100507065, LOC100507351, LOC101927273, LOC101927416, LOC101927914, LOC101928525, LOC101928661, LOC101929073, LOC101929441, LOC101929504, LOC101929550, LOC149684,
LOC200830, LOC253573, LOC255654, LOC283693, LOC285000, LOC285889, LOC339568, LOC388456, LOC440028, LOC643201, LOC728073, LOC728084, LOC728690, LOC729732, LRRC40, LRRTM4, LY6D, LY6E-DT, LY6H, MACF1, MAGI3, MAGIX, MAMDC2-AS1, MAPK12, MED18,
MED31, MEIOC, MIR99AHG, MMP2, MOSPD2, MROH7, MTMR7, MTSS1, MUC5B, MYH7, MYLK, N4BP2L1, NAA11, NAG18, NAP1L4, NLGN4X, NLRC3, NLRP5, NOC2L, NPY2R, NTM, NTRK3, NUMBL, ODAM, OLFM4,
OR1G1, OR2B3, OR5E1P, OTUD7A, P2RY12, P2RY13, PAQR7, PAX8, PCDH17, PCDHGC3, PEAK1, PHF23, PIANP, PIEZO1, PIEZO2, PIK3C2G, PIK3C3, PLCD1, PLIN3, PNMA8A, POM121L12, POU6F2, PPM1A, PPP1R14D, PRSS33,
PYGB, RASSF4, RDH13, RGS1, RHOXF1, RNF168, RO60, RORA, RRS1-DT, RUNX1T1, RUSC2, SASS6, SCEL, SCN9A, SCRG1, SH2B2, SH2D1B, SH3RF2, SHOX2, SIRPB1, SLC2A13, SLC2A9, SLC4A10, SLC7A8, SMCP,
SNORA74A, SNX32, SOX10, SPATA16, SREK1, SRRM4, SST, SSU72L3, ST7-AS2, ST8SIA2, STK32A, STKLD1, STRC, STXBP6, TAGLN2, TCF20, TCL1A, TEX13B, TEX26, TIPARP-AS1, TLL2, TMCO5A, TMEM105, TMEM143, TMEM247,
TMEM91, TNFRSF4, TNFSF13B, TNKS, TNR, TRAF3IP2-AS1, TRAF3IP3, TRHR, TTC3, TTC41P, TUB, TYRO3P, UCN3, USF3, VIM, WWP2, ZBTB20, ZEB1, ZEB2, ZFY-AS1, ZNF425, ZNF542P, ZNF660, ZNF721, ZSCAN10

Gene list: MAPK1_knockdown_145_GSE31912
Study: GSE31912
